Vortioxetine_NCI-H2030
Homo sapiens, Harmonizome dataset Tahoe Therapeutics Tahoe 100M Perturbation Atlas

Vortioxetine perturbation in NCI-H2030 cell line (Tahoe Therapeutics)

Set type: drug perturbation
Association: gene-drug perturbation associations by differential expression of gene following drug perturbation
Measurement: gene expression by RNA-seq

Increased expression (100):
- VIM (vimentin)
- RPL4 (ribosomal protein L4)
- PTMA (prothymosin alpha)
- MT2A (metallothionein 2A)
- TMSB10 (thymosin beta 10)
- IER3 (immediate early response 3)
- LOC112694756 (uncharaterized LOC112694756)
- TPT1 (tumor protein, translationally-controlled 1)
- CYP1B1 (cytochrome P450 family 1 subfamily B member 1)
- HLA-B (major histocompatibility complex, class I, B)
- POTEF (POTE ankyrin domain family member F)
- ANGPTL4 (angiopoietin like 4)
- CXCL8 (C-X-C motif chemokine ligand 8)
- CTSL (cathepsin L)
- COXFA4L3 (cytochrome c oxidase associated subunit FA4L3)
- RPL35A (ribosomal protein L35a)
- LOC102724023 (glutamine amidotransferase class 1 domain containing 3B)
- MYH9 (myosin heavy chain 9)
- EGR1 (early growth response 1)
- RPS29 (ribosomal protein S29)
- PKM (pyruvate kinase M1/2)
- RPL31 (ribosomal protein L31)
- HLA-A (major histocompatibility complex, class I, A)
- RPL13A (ribosomal protein L13a)
- AKAP12 (A-kinase anchoring protein 12)
- IGFBP3 (insulin like growth factor binding protein 3)
- EEF2 (eukaryotic translation elongation factor 2)
- ACTG1 (actin gamma 1)
- HDAC9 (histone deacetylase 9)
- SLC25A37 (solute carrier family 25 member 37)
- HSP90AB1 (heat shock protein 90 alpha family class B member 1)
- HMOX1 (heme oxygenase 1)
- CALM1 (calmodulin 1)
- TPM4 (tropomyosin 4)
- YWHAB (tyrosine 3-monooxygenase/tryptophan 5-monooxygenase activation protein beta)
- LDHA (lactate dehydrogenase A)
- RPL3 (ribosomal protein L3)
- UQCRB (ubiquinol-cytochrome c reductase binding protein)
- IL6 (interleukin 6)
- SRP14 (signal recognition particle 14)
- NTN4 (netrin 4)
- CCT4 (chaperonin containing TCP1 subunit 4)
- CAVIN1 (caveolae associated protein 1)
- IGFBP4 (insulin like growth factor binding protein 4)
- ARPC2 (actin related protein 2/3 complex subunit 2)
- MYL12A (myosin light chain 12A)
- HLA-E (major histocompatibility complex, class I, E)
- ENO1 (enolase 1)
- SDC4 (syndecan 4)
- RPL37A (ribosomal protein L37a)
- RPL7A (ribosomal protein L7a)
- ACTN1 (actinin alpha 1)
- CAP1 (cyclase associated actin cytoskeleton regulatory protein 1)
- HSP90AA1 (heat shock protein 90 alpha family class A member 1)
- MCL1 (MCL1 apoptosis regulator, BCL2 family member)
- MYL6 (myosin light chain 6)
- RPS27A (ribosomal protein S27a)
- RPS24 (ribosomal protein S24)
- FBL (fibrillarin rRNA 2'-O-methyltransferase)
- ISG15 (ISG15 ubiquitin like modifier)
- VPS72 (vacuolar protein sorting 72 homolog)
- PERP (p53 apoptosis effector related to PMP22)
- PYGL (glycogen phosphorylase L)
- TUBB (tubulin beta class I)
- HGS (hepatocyte growth factor-regulated tyrosine kinase substrate)
- ETV3 (ETS variant transcription factor 3)
- THBS1 (thrombospondin 1)
- SOX4 (SRY-box transcription factor 4)
- SRRM2 (serine/arginine repetitive matrix 2)
- HDGF (heparin binding growth factor)
- FADS2 (fatty acid desaturase 2)
- VDAC1 (voltage dependent anion channel 1)
- DYNC1H1 (dynein cytoplasmic 1 heavy chain 1)
- IFITM3 (interferon induced transmembrane protein 3)
- TCIM (transcriptional and immune response regulator)
- ZNF804A (zinc finger protein 804A)
- HNRNPK (heterogeneous nuclear ribonucleoprotein K)
- LASP1 (LIM and SH3 protein 1)
- CCL5 (C-C motif chemokine ligand 5)
- PCF11 (PCF11 cleavage and polyadenylation factor subunit)
- ENO2 (enolase 2)
- RPS27 (ribosomal protein S27)
- AHI1 (Abelson helper integration site 1)
- VAT1 (vesicle amine transport 1)
- PGK1 (phosphoglycerate kinase 1)
- OSMR (oncostatin M receptor)
- CD9 (CD9 molecule)
- EIF2AK2 (eukaryotic translation initiation factor 2 alpha kinase 2)
- SPTAN1 (spectrin alpha, non-erythrocytic 1)
- S100A11 (S100 calcium binding protein A11)
- CHMP7 (charged multivesicular body protein 7)
- HMGA2 (high mobility group AT-hook 2)
- CDK12 (cyclin dependent kinase 12)
- IFIH1 (interferon induced with helicase C domain 1)
- POMP (proteasome maturation protein)
- CXCL1 (C-X-C motif chemokine ligand 1)
- PFKFB3 (6-phosphofructo-2-kinase/fructose-2,6-biphosphatase 3)
- JUND (JunD proto-oncogene, AP-1 transcription factor subunit)
- ATP1B3 (ATPase Na+/K+ transporting subunit beta 3)
- NBR1 (NBR1 autophagy cargo receptor)

Decreased expression (100):
- ROBO2 (roundabout guidance receptor 2)
- PDE4D (phosphodiesterase 4D)
- ZFAND3 (zinc finger AN1-type containing 3)
- RBM39 (RNA binding motif protein 39)
- CRIM1 (cysteine rich transmembrane BMP regulator 1)
- PM20D1 (peptidase M20 domain containing 1)
- ITGB1 (integrin subunit beta 1)
- NFAT5 (nuclear factor of activated T cells 5)
- FNDC3B (fibronectin type III domain containing 3B)
- ERO1A (endoplasmic reticulum oxidoreductase 1 alpha)
- GAPDH (glyceraldehyde-3-phosphate dehydrogenase)
- LANCL1 (LanC like glutathione S-transferase 1)
- GRAMD1B (GRAM domain containing 1B)
- NPM1 (nucleophosmin 1)
- UBR5 (ubiquitin protein ligase E3 component n-recognin 5)
- TRIO (trio Rho guanine nucleotide exchange factor)
- HSPA5 (heat shock protein family A (Hsp70) member 5)
- RPS2 (ribosomal protein S2)
- SAMD4A (sterile alpha motif domain containing 4A)
- AP2B1 (adaptor related protein complex 2 subunit beta 1)
- DOCK4 (dedicator of cytokinesis 4)
- PLOD2 (procollagen-lysine,2-oxoglutarate 5-dioxygenase 2)
- RTN4 (reticulon 4)
- PUM2 (pumilio RNA binding family member 2)
- FTL (ferritin light chain)
- LPP (LIM domain containing preferred translocation partner in lipoma)
- ELL2 (elongation factor for RNA polymerase II 2)
- FMNL2 (formin like 2)
- PARD3 (par-3 family cell polarity regulator)
- TFPI2 (tissue factor pathway inhibitor 2)
- WAC (WW domain containing adaptor with coiled-coil)
- TPD52 (tumor protein D52)
- WDR43 (WD repeat domain 43)
- AKAP13 (A-kinase anchoring protein 13)
- KIF5B (kinesin family member 5B)
- SPAG9 (sperm associated antigen 9)
- KTN1 (kinectin 1)
- TRA2A (transformer 2 alpha homolog)
- YBX3 (Y-box binding protein 3)
- YWHAZ (tyrosine 3-monooxygenase/tryptophan 5-monooxygenase activation protein zeta)
- ZNF292 (zinc finger protein 292)
- RERE (arginine-glutamic acid dipeptide repeats)
- RPL19 (ribosomal protein L19)
- EIF3H (eukaryotic translation initiation factor 3 subunit H)
- KHDC4 (KH domain containing 4, pre-mRNA splicing factor)
- TAF1D (TATA-box binding protein associated factor, RNA polymerase I subunit D)
- GLS2 (glutaminase 2)
- SEMA3C (semaphorin 3C)
- EIF1 (eukaryotic translation initiation factor 1)
- ERRFI1 (ERBB receptor feedback inhibitor 1)
- RAD21 (RAD21 cohesin complex component)
- RICTOR (RPTOR independent companion of MTOR complex 2)
- AHR (aryl hydrocarbon receptor)
- JMJD1C (jumonji domain containing 1C)
- YY1 (YY1 transcription factor)
- TXNRD1 (thioredoxin reductase 1)
- PTK2 (protein tyrosine kinase 2)
- USP3 (ubiquitin specific peptidase 3)
- ARIH1 (ariadne RBR E3 ubiquitin protein ligase 1)
- NCOR1 (nuclear receptor corepressor 1)
- NIPBL (NIPBL cohesin loading factor)
- HSP90B1 (heat shock protein 90 beta family member 1)
- MARK3 (microtubule affinity regulating kinase 3)
- ARHGEF12 (Rho guanine nucleotide exchange factor 12)
- MACF1 (microtubule actin crosslinking factor 1)
- RPS4Y1 (ribosomal protein S4 Y-linked 1)
- HNRNPC (heterogeneous nuclear ribonucleoprotein C)
- MIS18BP1 (MIS18 binding protein 1)
- DSCAM (DS cell adhesion molecule)
- MLLT10 (MLLT10 histone lysine methyltransferase DOT1L cofactor)
- ITCH (itchy E3 ubiquitin protein ligase)
- PABPC1 (poly(A) binding protein cytoplasmic 1)
- YAP1 (Yes1 associated transcriptional regulator)
- DENND4A (DENN domain containing 4A)
- RPL17-C18orf32 (RPL17-C18orf32 readthrough)
- TBL1XR1 (TBL1X/Y related 1)
- CNOT1 (CCR4-NOT transcription complex subunit 1)
- SRGAP1 (SLIT-ROBO Rho GTPase activating protein 1)
- BCLAF1 (BCL2 associated transcription factor 1)
- SIPA1L1 (signal induced proliferation associated 1 like 1)
- SPRED2 (sprouty related EVH1 domain containing 2)
- FNBP1L (formin binding protein 1 like)
- MARCHF6 (membrane associated ring-CH-type finger 6)
- ZFR (zinc finger RNA binding protein)
- DHX15 (DEAH-box helicase 15)
- NCKAP1 (NCK associated protein 1)
- PPP2R2A (protein phosphatase 2 regulatory subunit Balpha)
- CTNNB1 (catenin beta 1)
- PDLIM5 (PDZ and LIM domain 5)
- HNRNPH3 (heterogeneous nuclear ribonucleoprotein H3)
- HIVEP2 (HIVEP zinc finger 2)
- PFDN2 (prefoldin subunit 2)
- NCEH1 (neutral cholesterol ester hydrolase 1)
- ABI1 (abl interactor 1)
- RHEB (Ras homolog, mTORC1 binding)
- NEK7 (NIMA related kinase 7)
- GPRC5A (G protein-coupled receptor class C group 5 member A)
- ERBIN (erbb2 interacting protein)
- ZNF207 (zinc finger protein 207)
- GOLGA4 (golgin A4)
